Organism: Homo sapiens
Source: Harmonizome dataset Carcinogenome Chemical Perturbation Carcinogenicity Signatures
Set type: small molecule perturbation
Association: gene-small molecule perturbation associations by differential expression of gene following small molecule perturbation
Measurement: gene expression by L1000 assay

Increased expression (62):
INPP4B, MYLK, EVL, AMDHD2, PNKP, ANO1, LYN, SQOR, FZD7, STIMATE, CBR3, EGF, GPER1, NFATC4, SATB1, RRS1, SNAP25, MAP3K4, MAP7, HDGFL3, KCNK1, SOCS2, CCNF, CDK19, ARL4C,
MAG, NENF, CHN1, IL17B, SFTPB, WDTC1, MAPK4, EXOC2, CBARP, EPHA3, KAT6A, BAX, KIF20A, HOXD13, CGREF1, TRIM11, KCNMB1, SCYL3, STXBP2, TEAD3, COBL, OXCT2, PDE4B, HMGB3, HOXB13,
CNN1, LRBA, DNAJC12, SIGMAR1, CATSPERH, SHC1, PI15, HMX1, SLC22A6, DDX49, ELMO3, ACTA2

Decreased expression (62):
- TLE1 (TLE family member 1, transcriptional corepressor)
- ZNF586 (zinc finger protein 586)
- UGDH (UDP-glucose 6-dehydrogenase)
- TIMM9 (translocase of inner mitochondrial membrane 9)
- TRIB3 (tribbles pseudokinase 3)
- TLCD3A (TLC domain containing 3A)
- CDKN1B (cyclin dependent kinase inhibitor 1B)
- PCNA (proliferating cell nuclear antigen)
- TSEN2 (tRNA splicing endonuclease subunit 2)
- TSPAN4 (tetraspanin 4)
- PPP2R3C (protein phosphatase 2 regulatory subunit B''gamma)
- VAT1 (vesicle amine transport 1)
- IARS2 (isoleucyl-tRNA synthetase 2, mitochondrial)
- PSME2 (proteasome activator subunit 2)
- YME1L1 (YME1 like 1 ATPase)
- GNAS (GNAS complex locus)
- OXA1L (OXA1L mitochondrial inner membrane insertase)
- HMG20B (high mobility group 20B)
- CASP7 (caspase 7)
- CCNB2 (cyclin B2)
- RALA (RAS like proto-oncogene A)
- ATP6V1D (ATPase H+ transporting V1 subunit D)
- NGRN (neugrin, neurite outgrowth associated)
- SRP9 (signal recognition particle 9)
- ADM (adrenomedullin)
- SNX11 (sorting nexin 11)
- TXNDC9 (thioredoxin domain containing 9)
- COA3 (cytochrome c oxidase assembly factor 3)
- ZNF692 (zinc finger protein 692)
- COPS4 (COP9 signalosome subunit 4)
- LRPAP1 (LDL receptor related protein associated protein 1)
- ZNF514 (zinc finger protein 514)
- TRAPPC6A (trafficking protein particle complex subunit 6A)
- MPPE1 (metallophosphoesterase 1)
- CASP3 (caspase 3)
- MKNK2 (MAPK interacting serine/threonine kinase 2)
- CA14 (carbonic anhydrase 14)
- APIP (APAF1 interacting protein)
- SLC7A5 (solute carrier family 7 member 5)
- UQCR11 (ubiquinol-cytochrome c reductase, complex III subunit XI)
- SLFN12 (schlafen family member 12)
- SLIRP (SRA stem-loop interacting RNA binding protein)
- ZNF273 (zinc finger protein 273)
- ZNF587 (zinc finger protein 587)
- JADE1 (jade family PHD finger 1)
- LSM5 (LSM5 homolog, U6 small nuclear RNA and mRNA degradation associated)
- ZNF552 (zinc finger protein 552)
- PPY (pancreatic polypeptide)
- TRAF1 (TNF receptor associated factor 1)
- ARL17B (ARF like GTPase 17B)
- TAOK1 (TAO kinase 1)
- CNIH4 (cornichon family member 4)
- DCK (deoxycytidine kinase)
- AZIN2 (antizyme inhibitor 2)
- COX16 (cytochrome c oxidase assembly factor COX16)
- TRIP4 (thyroid hormone receptor interactor 4)
- GPX3 (glutathione peroxidase 3)
- LMBR1L (limb development membrane protein 1 like)
- CD55 (CD55 molecule (Cromer blood group))
- ZNF43 (zinc finger protein 43)
- MNT (MAX network transcriptional repressor)
- CD1D (CD1d molecule)

Gene list: CRCGN008_HEPG2_24H:I18
1-benzyl 2-butyl phthalate 0.66 um perturbation at 24 h in HEPG2 (Carcinogenome)
